K562 A-366 10NM 24H
Homo sapiens, Enrichr library Sciplex Drug Perturbation Signatures 2025

Set type: genes differentially expressed after treatment with a drug or compound
Resource: https://jaspar.elixir.no/

Up-regulated or higher (500):
AARS1, ABCC1, ABCC4, ABO, ACSL3, ADAMTSL4, ADCY8, ADGRV1, ADNP, AFDN, AFG2A, AGAP1, AGO2, AGO3, AHCTF1, AHI1, AK1, AMBRA1, ANK3, ANKRD55, ANKS3, ANO10, ANO6, AP1S2, AP2A1,
ARHGAP18, ARHGAP24, ARHGAP6, ARHGEF12, ARHGEF2, ARID1B, ARID3A, ARID3B, ARID4B, ARIH1, ARL6IP1, ASH2L, ATAD2, ATG2B, ATL2, ATP1A4, AVL9, BAG6, BAZ2A, BCR, BMP2K, BRINP3, BRIP1, BRWD1, BTAF1,
CAB39, CALN1, CALU, CAMKMT, CARS1, CCDC138, CCNYL1, CCT7, CD151, CDC45, CDH12, CDKAL1, CELF2, CENPC, CENPK, CEP170, CEP44, CERT1, CFAP161, CHD4, CHD6, CHEK1, CHST11, CKAP5, CLCN3,
CLINT1, CLIP2, CLN6, CNTNAP2, CNTRL, COG5, COX8A, CPNE7, CPOX, CREB1, CREBBP, CRY1, CUL4A, DCAF16, DCAF7, DCHS2, DDHD1, DENND6A, DHDDS, DHRS3, DHRS7B, DHX16, DIAPH1, DIAPH3, DLG1,
DMD, DNAJC1, DOT1L, DPEP3, DPY19L3, DYM, DYRK1A, EFHD2, EGF, EIF4E, ELAPOR2, ELAVL1, ELF2, ELOVL5, EPB41, EPC2, EPS15, ERN1, EVL, EXOC4, EXOC6, F2RL3, FAM168B, FARS2, FASN,
FBXW4, FGF13, FGGY, FLNA, FNBP4, FOXJ3, FRYL, FTO, FUS, FXN, GAB2, GABRG3, GALK2, GANAB, GATA1, GLTP, GMDS, GOLM2, GOPC, GOT2, GPBP1, GPR107, GPR137, GRAMD4, H1-10,
HAT1, HBE1, HBG1, HBG2, HCFC2, HDAC8, HELZ, HIPK2, HMBOX1, HMGCS1, HMMR, HSDL2, HSP90AA1, HSPA4, HUWE1, HYOU1, IGF2BP1, IGF2BP3, IL16, IL23R, ILRUN, IMMP2L, IMMT, INPP4A, INTS6,
IQGAP1, IST1, ITGA2B, ITGA5, KARS1, KAZN, KCNMB3, KDM2A, KDM6A, KIF13A, KIF13B, KIF18B, KIZ, KMT2C, KNTC1, KPNA6, KPNB1, KRT18, KRT19, KRT8, KYAT1, LASP1, LDLRAD3, LGALS8, LIMK2,
LIMS1, LMAN1, LMAN2, LOC112694756, LRBA, LRCH3, LSM4, LSM8, LUC7L3, MACF1, MACROD1, MAML3, MANBA, MAP2K1, MAP2K5, MAP3K1, MAP3K2, MAP3K5, MAP4, MAPK8, MARK2, MBNL1, MBNL2, MBOAT2, MCM3AP,
MCM5, MDH1, MED12, MED13, MFGE8, MFSD12, MFSD8, MGST3, MICU1, MINDY2, MMADHC, MPHOSPH9, MRNIP, MRTFA, MTDH, MTHFR, MTRES1, MYO3B, NAA25, NBEAL1, NCAM2, NCAPD3, NCOA3, NCOA6, NCOR1,
NDRG1, NECTIN2, NEK7, NFATC2IP, NFATC3, NFIA, NGLY1, NIPA1, NIPBL, NKTR, NLK, NLN, NOL4L, NPC1, NPEPPS, NPRL3, NSD2, NUDCD1, NUP88, NUP98, NVL, OAZ1, OLA1, ORC5, OSBPL8,
OXCT1, OXSR1, P2RX1, PA2G4, PAFAH1B2, PAN3, PARD3, PARD3B, PAXBP1, PCDH9, PCF11, PDE7A, PDIA3, PDLIM5, PDS5A, PDSS2, PDZD8, PEAK1, PEX6, PFKFB4, PGK1, PHACTR4, PHF12, PHF21A, PHTF1,
PI4KA, PICALM, PIK3C2A, PITPNA, PKP4, PLAGL2, PLCL1, PLD3, PLEKHM1, PLEKHM3, PMM2, PNPT1, POGZ, POLR2A, PPFIA1, PPP1R12B, PPP1R16B, PPP2R5E, PPP3CC, PPP4R1, PRC1, PRKAR2A, PRKCA, PRKD2, PRKDC,
PRKN, PRPF38B, PRPF40A, PSMA4, PSMB2, PTBP2, PTBP3, PTGES2, PTK2, PTPRA, PTRH2, PUDP, QPCTL, RAB10, RAB14, RAD51B, RAI14, RAP1A, RDX, REL, REV3L, RFWD3, RGS10, RHOQ, RILPL1,
RIPOR3, RLF, RMDN3, RNASE3, RNF24, RNF38, RNF4, RNGTT, RPL32, RPLP1, RYBP, SCN9A, SCYL2, SDHB, SEC23A, SEC63, SENP1, SEPTIN9, SERINC3, SERPINB9, SESN2, SETD1B, SFTPA2, SH3GL1, SHARPIN,
SIK3, SKP1, SLC20A1, SLC25A12, SLC25A23, SLC25A40, SLC25A42, SLC2A13, SLC2A3, SLC35G2, SLC38A12, SLC38A2, SLC7A1, SLCO2B1, SMARCC2, SMC4, SMC6, SNAP29, SNX9, SORBS1, SORCS1, SP3, SPC25, SPECC1, SPPL2A,
SREBF2, SRPK2, SRRM1, SSBP2, SSH2, ST6GAL1, ST7L, STIL, STK17B, STT3B, STX3, SUPT3H, SYNCRIP, TADA1, TAFA2, TANGO2, TARS3, TBC1D2B, TBC1D9B, TFCP2, TFDP2, TFR2, TFRC, TGFBR1, THOC1,
TJP1, TMC6, TMED9, TMEM117, TMEM131L, TMEM182, TMEM41B, TNFRSF1B, TNRC6B, TOMM7, TOP1, TOX4, TPGS2, TPM3, TRIM28, TRIM33, TRIP12, TRIR, TRPS1, TSC1, TTC28, TUSC3, TYW1B, UBAP2, UBE2D2,
UBE2H, UBE2K, UBE2L3, UBE2Q2, UBR4, UBXN4, UFD1, UNK, USO1, USP22, USP25, USP34, USP37, UTP4, VCF1, VPS35L, VPS41, VPS72, WASF2, WBP2, WDFY2, WDR12, WDR4, WDR44, WDTC1,
WEE1, WIPF2, WSB1, XIAP, XPO1, XRN2, YBX1, YES1, YTHDC1, YTHDF2, YY1, ZBTB7A, ZC3H18, ZC3H3, ZFAND3, ZMIZ1, ZMYM4, ZMYND8, ZNF106, ZNF451, ZNF644, ZNF777, ZNRF3, ZRANB3, ZUP1

Down-regulated or lower (499):
IPO9, ZNF518A, TCAIM, GPCPD1, GTPBP10, RPS6, METTL16, GK5, COP1, CENPP, MACC1, CCNA2, KIF14, MYH10, HEATR1, NMU, KCNK5, ERI2, ARTN, TNFAIP8, DNAJB6, GATAD2A, STXBP5, FAF2, FAM20B,
DCAF6, HEATR5A, SPPL3, PRKAR2B, CD46, CARD8, GFOD2, STIM1, KDM5A, TNIK, TMEM245, LBR, ATRN, KDM1A, MDH2, AAGAB, DSCAM, ATIC, XPO4, PIGS, SUZ12, RHOH, CLCN7, DAPK1, COPE,
USP15, UBA2, RFC2, CDC42BPA, CENPF, USP7, ACO2, P4HB, NAA50, MTFR1, CPSF3, PPP1R9B, BMAL2, GDPD1, KLHL22, CLASP1, EIF4G1, ATP11B, SAP130, RHOT1, PRDX3, MKI67, SCAMP3, PRDX5, P4HA1,
ARL15, TNPO2, TUT7, DLG5, ZCCHC7, KDM3A, VPS13C, PDE3B, RTN3, BDP1, GABPB1, MED27, SPAG9, THOC2, LTAP1, HDAC7, WNK1, ACVR1, RBBP4, ZFYVE9, SAMD4A, ITGB3BP, PPM1G, GTF2F2, TMEM242,
MCM4, SLC39A11, MBOAT1, EEF2, CNOT10, TCOF1, SLC30A9, YWHAG, CCNI, KLHDC10, BIRC6, TTC7B, BIN3, EGLN1, CTBP2, UBE4A, SS18, DNM2, SNX3, TERF2, CLOCK, CELF1, PRRC2A, MRPS27, HCFC1,
UBE2O, RRAS2, TUFM, PKM, NAP1L4, SMARCC1, RAB31, POM121, NOL9, RAP1B, NFE2, NCR3LG1, IBTK, CCND3, TBC1D14, MTOR, SPIRE1, SBF2, TBL1XR1, ZNF586, FAM178B, TAOK1, NUSAP1, TNFRSF10A, TPR,
ZNF782, THUMPD2, VAC14, SLC35B4, CDC73, MYO18B, NF1, HS3ST3A1, ACAP2, NAA11, KCNK1, FAF1, RMND5B, PPIG, ZNF146, SLC7A6, DCAKD, SINHCAF, PPIB, CLSTN1, CDR2, TRAK1, HPRT1, DHX9, DENND4C,
RPS8, MCEE, DDX56, UBA6, CEP350, FBXO17, POLR1A, SOAT2, SUSD6, ZNF282, AOPEP, FADS2, PCED1B, TUBA1C, SMG1, HERC1, AMOTL1, ATXN10, SYTL2, PUS7, SRSF4, GNGT1, SACK1A, ATF7IP2, HAUS6,
RICTOR, ACTN4, EIF3H, IPO7, KANSL3, KEAP1, STRBP, ZFPM2, SIL1, MARK3, SLC38A9, DOCK2, NUMB, COMMD10, CPEB1, DPP8, TGFBR3, SMCHD1, RPSA, TTC3, PTPRS, LYRM4, SRBD1, TEC, VMP1,
CANX, UBA52, PIP5K1C, TNKS, ELOF1, HP1BP3, MDM2, CTSD, HSPA9, ZNF217, FASTKD1, JARID2, ASPM, CAPRIN1, TFB1M, TXNIP, CDK17, HSPG2, AP2A2, MUSK, GATAD2B, TRPM7, TXNDC11, ANKRD27, EIF4G3,
ACSM3, WWOX, LDB2, KHSRP, ARB2A, RPL23A, CBR4, H4C8, MYO6, RANBP10, GAPVD1, TMED10, RBM33, SAMTOR, ALDH1A2, RPLP0, DST, INTS9, WDR70, KIDINS220, CMIP, SCAP, PPP1R12A, ADAM17, SLC25A13,
ATMIN, MNAT1, FUBP1, RAB2A, PHKB, EIF2B3, PTMA, NRDC, APLP2, RBL1, ZCCHC14, COASY, EVI5, RHEB, ZRANB2, HIP1, RPTOR, JUP, SMARCA4, RPS6KA5, USP1, UBE3D, SLC1A5, ZDHHC14, HADHA,
ITFG1, SCARB1, LARP1, GFOD1, CBFA2T3, UBAC2, TBC1D5, DENND1A, BAZ1B, NOP58, ANKRD12, UQCRH, RNF115, GNL2, NSMCE2, SLC25A21, CERS2, NUP205, YAF2, XPNPEP3, ARFGEF1, MCCC1, CLNS1A, FHIT, CDYL,
BRAF, MICU2, ZKSCAN1, HSP90B1, NAV1, RAB3GAP1, PUS7L, ANKRD13C, BSG, FANCI, USP6NL, RNF138, EIF4B, PSME3IP1, ITGB1, FAM234A, ADAMTS3, EGLN3, RPL22, GORASP2, MBD4, SMC5, FAM171A1, CSNK2A2, TMEM87A,
SERPINB6, BRCA1, IFT81, DNAJC21, SRFBP1, PRR14L, RAD21, DNAJA3, ARHGAP21, ZNF496, NUDT5, SLC38A1, DTNBP1, METTL2B, AKAP11, RORA, TSPAN14, TRAPPC9, PRKCB, SRP54, PSMD14, VPS13D, E2F3, ZFYVE28, MECR,
SELENOF, ARMH3, MAPK1, SEPTIN6, SLC38A10, ANKMY2, CDIN1, RPS3, SMAP2, ANKRD28, ZNF121, SLC9A1, CMBL, TMOD1, GABRE, RPL30, SLC35F5, ACACA, AFG3L2, INTS1, LRRC8B, POTEF, VPS13A, RELN, TPST2,
SCMH1, SND1, CCDC88A, TMED3, JMJD1C, B2M, HERC2, WDR20, ATP5MC2, SSR1, UBR5, SLC2A1, GAN, PPP2R2A, NPHP4, CHLSN, SKAP2, INPP5B, BRWD3, ENOX2, EFTUD2, APBA2, ERC1, TBL1X, IMMP1L,
SBNO1, OSBPL3, ANAPC5, KDM3B, ARPC5, TPP2, RABL6, SCFD2, SATB2, SPAST, TAOK3, ANXA7, COA1, UPF3A, RPL26, RPL5, LIMD1, RHOA, ADGRE5, FLYWCH1, AGO1, PPP3CA, TNRC18, ATP11C, CCDC150,
TIMM17A, NDUFAF6, ZNF175, RPF2, SPATS2L, PRAME, NBAS, TTC17, LRPPRC, MDN1, RBM19, TASP1, RPS2, KHDRBS1, LMNB1, FDPS, SPG11, RPL28, FBXL5, MEIS2, ARMC1, CDC27, TRA2A, VPS53, CUL3,
CDK6, ITPR1, SGMS1, MAPRE2, ZDHHC9, ROBO2, ANKRD17, MRTFB, METTL8, PRRC2C, DOCK11, CMTM4, BICRAL, DCAF17, BPTF, TASOR2, R3HDM1, HSPD1, RB1CC1, ENO1, SFXN5, MMAB, CUX1, TOM1L2
